Gene set: LSR
Organism: Homo sapiens
Source: Harmonizome dataset CM4AI KOLF21J CRISPRi Gene Perturbation Atlas
Set type: gene perturbation
Association: gene-gene perturbation associations by differential expression of gene A following perturbation of gene B
Measurement: gene expression by RNA-seq
lipolysis stimulated lipoprotein receptor.  (NCBI Entrez Gene Database, 51599)

Increased expression (245):
SIX2, PNMA6A, TM4SF1, PNMA5, CASP4, OR2AG1, ZNF560, GJB1, LMO1, LRRC52, DSG4, PRL, PDIA2, TSGA13, PRMT1, CCDC116, TMPRSS11F, TMPRSS11E, SLC6A2, CHRND, IZUMO3, SCN2B, SERPINA10, BSND, SPAM1,
NANOS2, LRG1, GPR21, TTLL8, ANKK1, DRGX, S100A5, SETSIP, C1D, B3GNT8, ACOT12, ZAP70, HMX3, TCEAL4, TNS4, GAPDH, GMFG, TCAF2, RFPL3, OTUD6B, HDHD2, SLC2A13, TNFRSF9, PTGER3, USP50,
C1orf141, TDRD9, FSCN2, GYS2, CSNK2A2IP, HTRA4, RHCG, BCAN, FRG2C, SRGN, PDC, SLC25A2, VASP, DAP3, OR51M1, KHDC1L, LDB2, LTB4R2, GIPC3, LY6S, FAM240C, RHEX, MEIOSIN, TMEM270, CGB3,
VXN, WDR97, SLC66A1, NAXE, EIF2S3B, TRIOBP, GATA2, IL4, OR11A1, LRTM3, CACNA1S, CD79A, TNFRSF19, RS1, OR2A1, ERVMER34-1, RAET1E, CETN2, NHLRC4, MIP, PRR18, DDX3X, MOV10L1, COX8C, LRRC71,
OR2D2, VCX3A, RMND5A, PCK1, SASH3, ZFP3, CASP14, LOX, HSPB9, MAP3K19, KLF2, SERINC4, ABL2, CCDC27, CGB7, C2CD4B, PCDHGA3, PCDHGA2, VWA3B, NANOG, IFI44, RESP18, CLPS, NPPA, A3GALT2,
LRRC43, GNA15, CNTF, RGSL1, EFCAB3, GPR12, DQX1, FATE1, IL19, IL1B, P2RX6, ORM2, DEFB135, IL27, OTP, GPRC6A, ARHGAP40, GAS2L2, CCDC70, GJC2, SLC36A2, GOLGA8M, PSG9, PLCD4, FOXM1,
TRAPPC8, FSHB, KCNA5, CHIT1, SLC4A1, CLEC9A, SCO1, YWHAB, PRH2, SLC6A20, HLA-DQB2, MCTP1, SPDEF, SSX1, LOC102724877, TGM4, LYZL1, TMPRSS13, TMEM156, FOXP3, SYTL3, TRPM5, NXF3, ANGPTL5, FXYD3,
GIT1, ZC3H11B, DDX53, LOXL4, NLRP6, NLRP5, IL17D, NKPD1, WFDC10A, CLCA1, UBC, ACSM4, TECRL, ECM1, ITIH6, TMIGD3, ABCA10, SMG9, OIT3, CHRM4, SEM1, MRPS30, SLC15A1, F8, GPX2,
CFAP73, AK5, POP7, PPP1R3E, KMO, ZNF723, MINDY4B, MYD88, PCDHGB7, HRAS, SOX5, MTMR1, MRS2, UTP11, OST4, SARS1, HELZ2, ASB13, HACD4, SACM1L, COL4A4, PRKAA1, GPR180, KNDC1, SRGAP2C,
ASPSCR1, PTCD2, GADD45GIP1, NOP2, DOCK1, TP53, RABL6, FAM111B, WAC, CCL26, MAPK9, CHPT1, ZNF460, SYT15B, TENM4, GIP, SHB, BIN3, SKIL, AGO3

Decreased expression (135):
- PRAP1 (proline rich acidic protein 1)
- OVCH1 (ovochymase 1)
- RSPH1 (radial spoke head component 1)
- CLCN6 (Cl-/H+ antiporter 6)
- TSHZ1 (teashirt zinc finger homeobox 1)
- REPIN1 (replication initiator 1)
- DAXX (death domain associated protein)
- TPM1 (tropomyosin 1)
- SLC5A11 (solute carrier family 5 member 11)
- NFAM1 (NFAT activating protein with ITAM motif 1)
- SLC15A5 (solute carrier family 15 member 5)
- PRPS1 (phosphoribosyl pyrophosphate synthetase 1)
- GYS1 (glycogen synthase 1)
- TEF (TEF transcription factor, PAR bZIP family member)
- GPRC5D (G protein-coupled receptor class C group 5 member D)
- AHSG (alpha 2-HS glycoprotein)
- NLRP1 (NLR family pyrin domain containing 1)
- NLRP3 (NLR family pyrin domain containing 3)
- EMCN (endomucin)
- ZNF804B (zinc finger protein 804B)
- UPP2 (uridine phosphorylase 2)
- PNLDC1 (PARN like ribonuclease domain containing exonuclease 1)
- STK35 (serine/threonine kinase 35)
- LRRC55 (leucine rich repeat containing 55)
- NME8 (NME/NM23 family member 8)
- NARS2 (asparaginyl-tRNA synthetase 2, mitochondrial)
- PABPC1L2B (poly(A) binding protein cytoplasmic 1 like 2B)
- LGSN (lengsin, lens protein with glutamine synthetase domain)
- F5 (coagulation factor V)
- MYZAP (myocardial zonula adherens protein)
- FMO1 (flavin containing dimethylaniline monoxygenase 1)
- ADGRG3 (adhesion G protein-coupled receptor G3)
- USP3 (ubiquitin specific peptidase 3)
- NECTIN4 (nectin cell adhesion molecule 4)
- RIPOR2 (RHO family interacting cell polarization regulator 2)
- GJD2 (gap junction protein delta 2)
- SLC9A2 (solute carrier family 9 member A2)
- AZGP1 (alpha-2-glycoprotein 1, zinc-binding)
- CCNB3 (cyclin B3)
- GAN (gigaxonin)
- UGT1A8 (UDP glucuronosyltransferase family 1 member A8)
- TMEM229A (transmembrane protein 229A)
- FEZ1 (fasciculation and elongation protein zeta 1)
- GABRB2 (gamma-aminobutyric acid type A receptor subunit beta2)
- SPATA31H1 (SPATA31 subfamily H member 1)
- PIK3AP1 (phosphoinositide-3-kinase adaptor protein 1)
- NAA30 (N-alpha-acetyltransferase 30, NatC catalytic subunit)
- ALKAL1 (ALK and LTK ligand 1)
- SLC22A2 (solute carrier family 22 member 2)
- HYLS1 (HYLS1 centriolar and ciliogenesis associated)
- ZNFX1 (zinc finger NFX1-type containing 1)
- TMEM31 (transmembrane protein 31)
- NACAD (NAC alpha domain containing)
- HCLS1 (hematopoietic cell-specific Lyn substrate 1)
- SLC14A2 (solute carrier family 14 member 2)
- GJC1 (gap junction protein gamma 1)
- DKKL1 (dickkopf like acrosomal protein 1)
- PIH1D2 (PIH1 domain containing 2)
- SPEF1 (sperm flagellar and cilia associated 1)
- FKBP1C (FKBP prolyl isomerase family member 1C)
- KCNA7 (potassium voltage-gated channel subfamily A member 7)
- CHRNA6 (cholinergic receptor nicotinic alpha 6 subunit)
- C22orf42 (chromosome 22 open reading frame 42)
- ZNF841 (zinc finger protein 841)
- P2RX1 (purinergic receptor P2X 1)
- SFRP1 (secreted frizzled related protein 1)
- JARID2 (jumonji and AT-rich interaction domain containing 2)
- MRPS24 (mitochondrial ribosomal protein S24)
- GABRD (gamma-aminobutyric acid type A receptor subunit delta)
- CACFD1 (calcium channel flower domain containing 1)
- CAV2 (caveolin 2)
- ZGLP1 (zinc finger GATA like protein 1)
- RAD9B (RAD9 checkpoint clamp component B)
- PTGDR (prostaglandin D2 receptor)
- DAND5 (DAN domain BMP antagonist family member 5)
- OR56B1 (olfactory receptor family 56 subfamily B member 1)
- NHS (NHS actin remodeling regulator)
- MC5R (melanocortin 5 receptor)
- PENK (proenkephalin)
- LSR (lipolysis stimulated lipoprotein receptor)
- RAB3IL1 (RAB3A interacting protein like 1)
- DNAJC14 (DnaJ heat shock protein family (Hsp40) member C14)
- CLN6 (CLN6 transmembrane ER protein)
- MYOCD (myocardin)
- MSH4 (mutS homolog 4)
- E2F6 (E2F transcription factor 6)
- CLASP1 (cytoplasmic linker associated protein 1)
- SNAP47 (synaptosome associated protein 47)
- ZNF227 (zinc finger protein 227)
- MOG (myelin oligodendrocyte glycoprotein)
- TLR5 (toll like receptor 5)
- TIMP1 (TIMP metallopeptidase inhibitor 1)
- EPB41 (erythrocyte membrane protein band 4.1)
- TFR2 (transferrin receptor 2)
- ARHGEF38 (Rho guanine nucleotide exchange factor 38)
- MYH15 (myosin heavy chain 15)
- GOLGA8H (golgin A8 family member H)
- CLMB (calcimembrin)
- C1orf159 (chromosome 1 open reading frame 159)
- FAM13A (family with sequence similarity 13 member A)
- ZC3H7B (zinc finger CCCH-type containing 7B)
- PDE10A (phosphodiesterase 10A)
- FHOD3 (formin homology 2 domain containing 3)
- SLC41A1 (solute carrier family 41 member 1)
- SCTR (secretin receptor)
- SYNDIG1L (synapse differentiation inducing 1 like)
- IPO8 (importin 8)
- PTPRZ1 (protein tyrosine phosphatase receptor type Z1)
- RNF217 (ring finger protein 217)
- GLYCTK (glycerate kinase)
- GPM6A (glycoprotein M6A)
- FRS3 (fibroblast growth factor receptor substrate 3)
- STAM2 (signal transducing adaptor molecule 2)
- FBXO44 (F-box protein 44)
- NXF1 (nuclear RNA export factor 1)
- PRMT3 (protein arginine methyltransferase 3)
- LHFPL4 (LHFPL tetraspan subfamily member 4)
- GNB5 (G protein subunit beta 5)
- SCART1 (scavenger receptor family member expressed on T cells 1)
- CSGALNACT2 (chondroitin sulfate N-acetylgalactosaminyltransferase 2)
- TVP23C (trans-golgi network vesicle protein 23 homolog C)
- DHX40 (DEAH-box helicase 40)
- FMR1 (fragile X messenger ribonucleoprotein 1)
- USP40 (ubiquitin specific peptidase 40)
- P4HTM (prolyl 4-hydroxylase, transmembrane)
- CNKSR3 (CNKSR family member 3)
- NAPG (NSF attachment protein gamma)
- NCAPG (non-SMC condensin I complex subunit G)
- PIGV (phosphatidylinositol glycan anchor biosynthesis class V)
- KLHDC9 (kelch domain containing 9)
- GAREM1 (GRB2 associated regulator of MAPK1 subtype 1)
- ATP8B3 (ATPase phospholipid transporting 8B3)
- XRN1 (5'-3' exoribonuclease 1)
- FMO4 (flavin containing dimethylaniline monoxygenase 4)
- SLC16A14 (solute carrier family 16 member 14)
